Organism: Homo sapiens
Source: CM4AI KOLF21J CRISPRi Gene Perturbation Atlas, Harmonizome

Up-regulated genes (247):
AADACL4, ACKR3, ADAM19, AMDHD1, ANKHD1, ANXA5, AQP1, ASCL5, ASF1A, BLNK, BLZF1, BPI, BPIFC, BTNL8, C1orf105, C2orf78, C6orf58, C8B, CAB39, CALHM3, CBY2, CCDC170, CCDC42, CCN5, CCR4,
CD22, CD68, CD99L2, CDH10, CDH19, CETP, CFAP107, CFAP99, CFP, CGB2, CHST5, CHTF18, CIDEA, CIMIP4, CLDN23, CLDN34, CLEC5A, CNR2, CNTF, COG7, COX7B2, CRB1, CX3CR1, DGCR6, DMRTC1B,
DNAI2, DNAJC14, DNAJC17, DRC5, DSPP, EDN2, EGLN1, EGR2, EMP1, ENAM, ENDOU, ENTHD1, ENTPD8, EPPIN, EQTN, ERVW-1, EVL, FAM180A, FAM209A, FAM240C, FASTKD1, FCRLB, FFAR4, FGFRL1, FMO3,
FNDC1, FNDC9, FUNDC2, GABBR2, GABRG1, GABRR2, GAGE10, GAGE12F, GALM, GATA6, GBP3, GCNT7, GJB2, GLDN, GNAT1, GNG13, GNRHR, GOLGA6L4, GPR35, GPR37L1, H1-6, H4C14, HCK, HLA-DPA1, HSPBAP1,
IGSF23, IL16, IL27, IL36G, IL36R, INTU, IZUMO1, KAT5, KCNE1, KCNJ11, KCNJ8, KCNN4, KIRREL3, KRT15, KRT27, LAIR1, LDHC, LIPA, LMOD2, LOC128125816, LPO, LRRC63, LRRC70, LRRC71, LRTM2,
LUZP4, MAB21L2, MAP3K7, MAP3K7CL, MCAM, MEOX1, METTL17, MFAP4, MGP, MINAR2, MMP3, MUC5B, MYH6, MYO16, NANOGNB, NAPSA, NCF1, NCKAP5, NFATC1, NKPD1, NOX3, NRXN3, NUDT16, ODF2, OOSP1,
OR10A3, OR2A12, OR51I2, OR56A3, OR9A2, OTOGL, OXT, PAN3, PAPPA2, PATJ, PAX6, PCDHA7, PCDHGC4, PDCD1LG2, PGAP1, PGC, PGR, PIK3R1, PKM, PLA2G5, PLGLB2, PMEL, PNMA2, PON3, PRPF39,
PRTN3, PSTPIP2, PTPN20, PTPRG, R3HDML, RAD21L1, RBM25, RBM27, REELD1, RGL4, RGPD4, RNF222, ROBO4, ROPN1, ROPN1L, RORC, S100Z, SACK1F, SELENOT, SELPLG, SEMA6D, SEPTIN2, SHISA8, SHOX, SLC17A8,
SLC25A41, SLC26A1, SLC38A3, SLC52A3, SLFN12L, SMIM11, SMIM33, SMIM43, SOAT2, SPATA31H1, SPATA46, SPDYE5, SPINK14, SPINT3, SPMAP1, SPON1, SRGAP2C, SYPL2, TAS2R13, TGM6, TM4SF20, TMCO5A, TMIGD3, TNFRSF14, TRIM15,
TSPYL1, TTC22, UGT1A8, ULK4, VCAM1, VCX3B, VN1R1, VWA3B, WDR26, WDR47, WDR87, XAF1, ZCCHC12, ZG16, ZMYM2, ZNF334, ZNF503, ZNF571, ZNF705B, ZNF705D, ZNF831, ZNF99

Silenced gene: MAJIN
